# MGS87 Murine 16week gastrocnemius mdx v ctl PMID 12133862

Organism: Mus musculus
Source: Enrichr library SysMyo Muscle Gene Sets
Set type: genes differentially expressed in disease samples or models against controls
Resource: http://sys-myo.rhcloud.com/

Up-regulated or higher (92):
Spg21, Itm2b, Sat1, Cd302, Folr2, Npc2, Cdk14, Actc1, S100a6, Skap2, Erp29, Clta, Tgfbi, H2-Eb1, H2-Aa, Cfh, RNASE4PRDX4, Lat2, Mgat2, Ifi30, Pnp, Ctss, AF251705, Serpinh1, Cd52,
M6pr, Sh3bgrl, Crip1, Anxa1, Myog, Plac8, Evl, Ms4a4d, Sox1, Cnn3, Tuba1b, Cyp4v3, Mob1a, Rab8a, Cfp, Casp4, Cd53, Stab1, Cavin3, Ptgr1, Mybph, Psat1, Ctsh, Lcp1, Arpc1b,
Hmox2, Iqgap1, Pltp, S100a11, Tubb2a, Mcpt4, Rnf145, Rnf149, Serping1, Arl6ip1, Stat6, Acsl5, Lsp1, Samhd1, Tubb3, Man2a1, Cyba, Mdfic, Lgmn, Tmed3, Vcam1, Fstl1, Col6a3, Tnc, Ncf4,
Cdkn1a, Msn, Col6a1, Coro1c, Abracl, Ccnd3, Itgb2, Ncf2, Capg, H2-Ab1, Dok2, Ctsl, Fn1, Prrx2, Apbb1ip, S100a13, Leprot

Study: PMID:12133862
